Organism: Homo sapiens
Source: Harmonizome dataset LINCS L1000 CMAP Signatures of Differentially Expressed Genes for Small Molecules
Set type: small molecule perturbation
Association: gene-small molecule associations by differential expression of gene following small molecule perturbation
Measurement: gene expression by L1000 assay

Increased expression (29):
1060P11.3, AKR1B10, AMFR, BLNK, CA2, CALCA, CD164, CD24, CD36, CHI3L1, CIAO3, CYP1B1, DSP, FOLR1, GNA11, H1-2, H2AC6, H2BC12, LUC7L3, OLFM4, PEG10, PLS1, PRG2, SCGB1D2, SCGB2A2,
SELENOP, SFRP4, TFF3, UCHL1

Decreased expression (49):
MYBPC1 CNDP2 PLCB1 MSMB TPM1 TYRP1 SPARCL1 OLFML3 EIF5 RAMP1 CP VWF RFTN1 TACSTD2 PLEKHA5 LGALS3BP MSLN MAFF ICAM2 MAPK13 CXCL12 XPO7 PSMB9 HOPX EGF
RGS5 ICAM1 HIP1 EEF1A2 KCNJ16 CBR3 SERPING1 PDGFC HSPB8 MACF1 RHOBTB3 EDN1 PIP RBP1 TARP QPRT AZGP1 IFITM3 IFITM1 FABP7 SCD HTATIP2 ARHGDIB CXCL14

Set: BRD-K13094524_PFI-1_HA1E_24_h_1.11_um
